Organism: Homo sapiens
Source: Enrichr library LINCS L1000 Chem Pert
Set type: genes differentially expressed after treatment with a drug or compound
Resource: https://clue.io/

Up-regulated or higher (76):
- AASS (aminoadipate-semialdehyde synthase)
- ACAA2 (acetyl-CoA acyltransferase 2)
- ACTG1 (actin gamma 1)
- ADAMTS7 (ADAM metallopeptidase with thrombospondin type 1 motif 7)
- ADCYAP1 (adenylate cyclase activating polypeptide 1)
- AKR1C3 (aldo-keto reductase family 1 member C3)
- ALOX5AP (arachidonate 5-lipoxygenase activating protein)
- APOE (apolipoprotein E)
- ARID5B (AT-rich interaction domain 5B)
- ATRAID (all-trans retinoic acid induced differentiation factor)
- B9D2 (B9 domain containing 2)
- CACNG5 (calcium voltage-gated channel auxiliary subunit gamma 5)
- CCDC91 (coiled-coil domain containing 91)
- CCHCR1 (coiled-coil alpha-helical rod protein 1)
- CD81 (CD81 molecule)
- CDC40 (cell division cycle 40)
- CEP76 (centrosomal protein 76)
- CFH (complement factor H)
- COPS7B (COP9 signalosome subunit 7B)
- COPS8 (COP9 signalosome subunit 8)
- CPD (carboxypeptidase D)
- DDX31 (DEAD-box helicase 31)
- DICER1 (dicer 1, ribonuclease III)
- DNAJB4 (DnaJ heat shock protein family (Hsp40) member B4)
- DTL (denticleless E3 ubiquitin protein ligase adapter)
- EP300 (EP300 lysine acetyltransferase)
- ESR1 (estrogen receptor 1)
- FAIM (Fas apoptotic inhibitory molecule)
- FBXL12 (F-box and leucine rich repeat protein 12)
- FOXC2 (forkhead box C2)
- GABPB1 (GA binding protein transcription factor subunit beta 1)
- GAPDH (glyceraldehyde-3-phosphate dehydrogenase)
- GJD2 (gap junction protein delta 2)
- HOMER2 (homer scaffold protein 2)
- HSP90B1 (heat shock protein 90 beta family member 1)
- HUS1 (HUS1 checkpoint clamp component)
- IDUA (alpha-L-iduronidase)
- IL22RA1 (interleukin 22 receptor subunit alpha 1)
- IPPK (inositol-pentakisphosphate 2-kinase)
- IQCE (IQ motif containing E)
- ITGB4 (integrin subunit beta 4)
- JPT2 (Jupiter microtubule associated homolog 2)
- KLHL27 (kelch like family member 27)
- LOC145678
- MARS1 (methionyl-tRNA synthetase 1)
- MEAK7 (MTOR associated protein MEAK7)
- MELK (maternal embryonic leucine zipper kinase)
- MLEC (malectin)
- MPZL1 (myelin protein zero like 1)
- MYCBP2 (MYC binding protein 2)
- NPRL3 (NPR3 like, GATOR1 complex subunit)
- NPTN (neuroplastin)
- NR0B2 (nuclear receptor subfamily 0 group B member 2)
- NTRK2 (neurotrophic receptor tyrosine kinase 2)
- PAX4 (paired box 4)
- PHKA1 (phosphorylase kinase regulatory subunit alpha 1)
- PLA2G2E (phospholipase A2 group IIE)
- PLCE1 (phospholipase C epsilon 1)
- PPP1CA (protein phosphatase 1 catalytic subunit alpha)
- PTK2B (protein tyrosine kinase 2 beta)
- PTPRC (protein tyrosine phosphatase receptor type C)
- PTPRJ (protein tyrosine phosphatase receptor type J)
- REEP5 (receptor accessory protein 5)
- RENBP (renin binding protein)
- SH3BP5 (SH3 domain binding protein 5)
- SIGLEC8 (sialic acid binding Ig like lectin 8)
- SPICE1 (spindle and centriole associated protein 1)
- TAPBPL (TAP binding protein like)
- TBC1D1 (TBC1 domain family member 1)
- UBQLN2 (ubiquilin 2)
- UBR7 (ubiquitin protein ligase E3 component n-recognin 7)
- ULK2 (unc-51 like autophagy activating kinase 2)
- ZKSCAN5 (zinc finger with KRAB and SCAN domains 5)
- ZNF821 (zinc finger protein 821)
- ZNF83 (zinc finger protein 83)
- ZWINT (ZW10 interacting kinetochore protein)

Down-regulated or lower (60):
ABCD1, AKR1C1, APOF, ARL1, ARL6IP4, ASGR2, ASMT, ATP6V1D, ATP9A, ATXN7L1, BABAM2, CACNA1C, CALR, CASP10, CASQ2, CCDC33, CCNC, CD86, CEP57, COL4A6, COPB2, CTR9, CTSD, CYB5R4, CYP1A1,
DDR1, DDX54, DHDDS, DHRS7B, DNAJC4, DTX3, DUSP1, EVA1B, FAM163A, FBXW4P1, FMO2, FOXO4, FZR1, GATA3, GOLGA7, GP2, HADHB, HDGFL3, HOXD10, KIFBP, LINC03124, MEF2C, MLLT11, NET1, NOP14-AS1,
OXCT1, RAB31, RETREG2, RRS1, STAT5B, STX1A, TBC1D31, TOR1A, WIPF2, YJU2

Gene set: CPD002 MCF7 24H-haloprogin-10.0
